Organism: Homo sapiens
Source: Enrichr library LINCS L1000 Chem Pert Consensus Sigs
Set type: genes differentially expressed after treatment with a drug or compound
Resource: https://maayanlab.cloud/sigcom-lincs/#/Download

Up-regulated or higher (246):
JUND, TSPAN7, CEP70, EPHA2, MLF2, COPS7A, PIGB, CA12, GPER1, TRIB2, SPRR3, SIDT1, YTHDF1, CIITA, RCN2, EXOSC9, TUBB2A, CPS1, HSPA8, CFAP298, IKZF1, APOC2, UGCG, ODAM, APOA2,
PODXL, EIF1AY, SATB2, IFITM3, HSP90AA1, LRRFIP1, RCAN1, CANX, SLC7A11, KPNA6, LGALS3, POU2AF1, BID, HACD1, KRT5, SPCS3, SNCA, CYP2E1, APOBEC3B, MCOLN1, SHTN1, KYNU, ABCB6, GSR, FEZ2,
TBC1D9, CALD1, HACD3, FAM171A1, S100A2, DUSP2, PLEKHB1, GSDMB, NAV2, MSL1, GFOD1, HLF, GPM6A, BANK1, ACTR2, TRIP6, PCLO, PTPRK, TNC, KDM5D, PAN2, TSPOAP1, CACNA1A, DDX3Y, SIPA1L1,
USP47, CLDN8, FBXW7, CCN2, CRYBG1, GPD1L, ECI2, SERPINC1, EP300, GSAP, CDK14, ZMYND8, KCTD5, AFP, MAN2A1, WEE1, CAPZB, FAM3C, SELENBP1, PPOX, RNF167, MARCKS, TOX, HLA-DOB, DNMBP,
BAZ1A, ALDH4A1, ST13, BAMBI, CXCL14, MTMR1, ALB, RASA4, HPD, KRT10, ALDH6A1, ABCG2, SMAD1, TARBP1, BBOX1, PFN1, RTN4, CHPT1, USP14, DKK1, GALNT3, RBM38, ST3GAL5, GAL, CA2,
RUBCNL, SET, SRGAP3, IDO1, SST, MTIF2, SCARA3, CDK2AP1, ARAP2, SLC25A14, GLIPR1, SIRT3, FOLR1, FZD5, HNRNPK, CS, ATXN10, G6PD, RAP2C, FOXG1, GAP43, ARL5A, TIMM22, BLNK, HPRT1,
ASS1, TBL1X, EIF3F, ALDH5A1, AMT, OLFM1, NEO1, IPCEF1, STX16, TACSTD2, RPS4Y1, FABP7, PABPC4, CIT, RAD23B, SRSF10, RNASET2, SCN3A, PRKCB, ARHGAP29, YBX3, ATP6V1D, MTCL1, RNF141, ITIH1,
BASP1, TSC22D2, AHSG, CADPS2, CSGALNACT1, SPATA20, TPM4, PLG, HMGN1, SELL, TFR2, STK26, NES, CLU, ENAH, IGFLR1, RBM4, WDR26, COTL1, TMEM9B, ST6GAL1, CLCN3, RAB5C, IDE, CAP2,
PCMTD2, MAMLD1, TLK2, PTPRF, PAH, GNG7, ATRX, CD1C, PEBP1, ANP32A, ASPH, NFATC3, DEFB1, ITPR1, KRT2, ARG1, MSRA, ENGASE, WIPF2, SPATS2L, SMURF2, PERP, HNRNPH1, TAF10, ATP2B4,
TAL1, RFX5, CD27, LYST, AKR1B10, CD151, ERBB4, KAT2B, PGC, GNAS, ANXA3, NPTX1, P4HTM, SLC15A2, ASNS, GABBR1, CHST15, MET, ATP2C1, ATF5, ZMAT3

Down-regulated or lower (250):
ABHD6 ACTA2 ADD3 ADGRG2 ADGRL2 ADO AEBP1 ALDOA ALG5 ASPN AZGP1 AZI2 BCHE BCL2A1 BGN BIRC3 BLZF1 BMPR1A BST2 C2CD5 C3 C3AR1 CCDC86 CCL19 CCNA1
CD14 CD320 CD52 CD96 CDC20 CDK2AP2 CDKN2C CEACAM5 CEACAM6 CFB CFD CFH CILP CLEC11A COL10A1 COL11A1 COL14A1 COL15A1 COL16A1 COL1A2 COL3A1 COL5A2 COMP CREM CRIP1
CRISPLD2 DACT1 DCLK1 DCN DCTPP1 DCX DDR2 DLK1 DOCK9 DTX4 ECI1 EDNRA EFNA1 ELF1 ELOVL5 ENC1 ETHE1 ETNK1 FADS2 FAP FBLN2 FEZ1 FMOD FNBP1L FNDC3B
FXYD5 G3BP1 GAS1 GCH1 GOLPH3 GPRC5A GPX2 GRK5 GSTM3 GTF2B GULP1 HILPDA HK2 HOPX HOXB2 HOXB6 HOXB7 HOXC6 HSPA13 HSPA6 ICAM2 IER5 IFI30 IFI6 IFNGR1
IGF1 IGFBP4 IGFBP6 IL13RA2 IL1R1 IL2RG IL32 IL6 INHBA INTS13 IRAK3 IRS2 ISLR ISYNA1 JAM3 JPT2 KLF5 LAMA4 LAMB1 LAMB2 LAMB3 LGALS3BP LIMS1 LPAR1 LUM
LXN MAGEA12 MAGEA3 MAGEA4 MAGEA6 MB MBOAT7 MED7 MFAP2 MFNG MGP MME MMP2 MRPL22 MRPS30 MSANTD2 MSMB MYO1D NANS NAT1 NDNF NEFH NID1 NID2 NNMT
NPY1R NR4A1 NSDHL NTHL1 OGN OSR2 PCP4 PDE10A PDGFC PDGFD PDGFRL PDZRN3 PFKFB3 PGF PIH1D1 PIP PKP2 PLAT PLXNC1 PMP22 PNMA8A POLR3K POSTN PRAME PTGER2
PTGIS PTGS2 PTPRC RABAC1 RAPGEF5 RELB RGS13 RGS16 RGS5 RNF144A RNF19B ROBO1 RPA3 RRAS RTN1 S100P SAMSN1 SAP30 SAR1B SAT1 SCG5 SCUBE2 SELE SERPINA1 SERPINB3
SFRP4 SIK3 SLC24A3 SLC26A2 SLC7A7 SNAI2 SOCS3 SOD3 SPAG1 SPARC SPARCL1 SPART SQOR SRGN SSBP2 STAB1 STAR STEAP1 STUB1 SULF1 SYNPO TBXAS1 TENM3 TFF3 THAP11
THBS1 THBS2 THBS4 TIMM9 TIMP1 TIPARP TMEM106C TMEM258 TNFAIP6 TPSB2 TSC2 TSC22D3 TWIST1 TYMP TYROBP UAP1 UPP1 UTP14A VCAN VLDLR VPS4B WDR7 ZNF185 ZNF331 ZNF532

Set: DUP-697
